Screen: Cell-essential genes in T-47D
Species: Homo sapiens
Database: BioGRID ORCS
Description: The 33 cell line GeCKOv2 dataset from PMID:27260156 was re-analysed using the CERES method in PMID:29083409 and this CERES dataset was loaded into ORCS. To identify gene hits at an FDR < 0.05, ORCS estimated FDRs for the CERES GeCKOv2 dataset using customized gold-standard positive and negative sets of genes. The custom positive set included genes essential in at least 90% of cell lines in both the CERES Avana dataset (PMID:29083409) and the 10 cell lines included in Bertomeu et al. (PMID:29038160). The custom negative set included genes essential in zero cell lines from one of the two datasets and in <=10% of the other dataset. Genes scoring among the top 1,500 in >10% and at least two cell lines in either of the following three studies were further filtered from the negative set: PMID:27260156, PMID:27760321, PMID:28162770.
Cells: T-47D (Breast Cancer Cell Line)
Setup: Timecourse, 21 Days
Phenotype: cell proliferation
Library: GECKO v2 (CRISPRn, knockout, Cas9)
Format: Pool, negative selection
Genes scored: 17627
Analysis: CERES
Hit criterion: Score.2 (FDR) < 0.05
Study: Aguirre AJ (2016), PMID 27260156

Hits (1765):
POLR2D, CCNA2, BUD31, LONP1, RPS19, SF3B1, BRF1, UBE2I, AFM, SFPQ, SMU1, RPL13A, RPL3, PSMB5, NOP16, FBL, SNRPD1, RPS11, CTDP1, NUTF2, ATP6V0C, AFG2A, DHDDS, ZFP82, PRPF19,
MYC, GBGT1, DARS1, RPL18, EIF3I, CDC16, RPL38, RPL32, WDR82, DDX20, SPC24, SART3, CCT4, ASH2L, KPNB1, POLR3A, ANAPC4, GAPDH, PCNA, POLR3H, CDC20, PES1, PRPF38B, UBL5, HNRNPU,
PHB2, IMP4, PLK1, LSM7, PSMA5, CDC23, MED30, RNPS1, CDC45, SF3B5, NUP93, MAD2L1, MARS2, EIF3D, MRPS21, DHX15, ISY1, RPL34, DTYMK, RFC5, NOP2, RPLP0, RPL11, MED8, CRCP,
RBM39, NFS1, TCP1, RPS5, POLR2L, RPL37A, LSM2, YARS1, RPL9, NRF1, ISG20L2, CAD, EIF6, XAB2, POLR2E, DDX41, NELFB, RMP64, GEMIN5, RRP9, VPS28, EIF2B4, POLR2C, SF1, RAN,
GNB1L, PSMA6, IPO13, RACK1, ARMC7, UPF1, UFD1, CARS2, SNRNP25, PMPCA, PSMD8, HAUS1, ESR1, LIN37, LSM11, ORC6, EIF2B2, TNFRSF13C, DUT, VCP, CIAO2B, SF3B4, DDX49, GMPPB, CHMP2A,
PRPF8, SNRNP27, TRAPPC1, MRPL57, CENPW, RPS20, GOLGA8N, SMC6, NLE1, SYMPK, RPL24, RPF2, RBM14, NOP58, WDR12, TICRR, RPS28, SCD, ECD, WDR74, SPATA31A7, CTAGE8, AK6, WDR43, NUS1,
HSPA8, TOMM22, NOM1, ERH, PABPN1, SNRPA1, HNRNPL, HINFP, DLD, MRPL18, TP53RK, PSMB3, RBX1, SOD2, SEH1L, CAPZB, RNMT, GRPEL1, RANGAP1, TUBGCP4, ATP6V1B2, WDR59, HAUS4, DNM2, RPL36,
TAF8, RRM2, SNAPC2, SNRPF, SRSF2, NFYC, RPS16, DBR1, SSU72, INTS8, WDR70, COPA, GATA3, ALG2, NDUFB10, TSEN54, RPS13, NOP56, BIRC5, AURKA, RUVBL1, SRSF3, PDCD2, GINS3, FARSA,
EXOSC10, UQCRC1, MCM6, RFC3, PSMD14, NCAPG, CLEC18C, PSMB1, RPL23, TRAPPC8, POLR2I, ABT1, ATP5PB, PPP4C, CENPM, CCT2, SARS1, SUPV3L1, HEATR1, NUP35, TRMT112, PSMD12, RPL30, SKA1, UBE2M,
HSCB, NDOR1, SEC61A1, SNU13, IARS1, RPL12, PSMB4, EIF2B5, LARS2, FARSB, SNRPC, OSGEP, MRPL53, CDC7, RPS8, FXN, RPA2, POLE2, AGAP6, TPX2, USPL1, NOL6, PTPMT1, MTOR, MRPL39,
NDUFS5, PPP2CA, CMPK1, RSL24D1, RCC1, BARD1, COQ2, GTF3C1, SRP9, ATP5ME, RAD51, RPL37, RPL8, SCAP, IARS2, TINF2, NCAPG2, IMP3, U2AF2, RUVBL2, RPS15A, SRSF7, RPS18, PSMB2, BORA,
CCT8, RPS10, RARS2, IL1B, NIFK, PPAN, TAF1B, PSMD1, RAE1, E4F1, LSM8, RPLP2, HARS1, RMP24, WDR3, PPP1R15B, SRSF10, CENATAC, KIF23, RPL6, BCAS2, PPP1R10, WDR33, HAUS3, ARL2,
NVL, PSMC4, CPSF3, GNL2, LIAS, LIPT1, PSMC2, NIP7, RPL13, GPN3, PPP1CB, TRIR, PHAX, DHX8, NUP54, COPB2, MCM7, VPS25, RPL26, RSL1D1, DHX9, BRD4, DDX21, RPA3, NCBP1,
MED11, FOXA1, RPL27A, GRHL2, DDX46, HJURP, RPP38, SMNDC1, MED21, ALDOA, EIF3A, ATP5F1A, RAD9A, ANAPC2, SPOUT1, NIPBL, TMA16, TBC1D3F, DHX33, TXNL4A, DDX27, MRPL34, SKP1, PSMA7, HSPE1-MOB4,
CEBPZ, RPA1, RPL31, TBL3, PFDN2, CDCA8, INTS13, SRRT, GFER, GTPBP4, BUB3, LSM4, TONSL, KNL1, PSMD7, POLR3K, SPC25, SASS6, NAA50, FNTB, TUBGCP3, MRPL21, PSMB7, AGAP5, ATP6V0D1,
RPS23, BRAT1, MRPL23, NAE1, GINS1, TRMT5, PRIM1, NDUFAF3, KAT8, PRPF31, DCAF13, ERCC3, RPP14, NDUFA13, RBBP4, USP39, TOP2A, CDK2, PGAM1, POLR1F, MIOS, POLR1B, CDC27, SMC3, POLR1H,
SBNO1, SRSF1, PSMG4, DMAP1, HNRNPK, MRPL17, STX4, UTP3, MCM5, RPL7, ARIH1, NSMCE3, TSR1, SKA3, TUT1, RBBP6, RPS24, PRELID3B, PKMYT1, POLR1E, ROMO1, MAD2L2, PABPC1, LETM1, RRP36,
EIF3B, INTS9, NSMCE1, SNRPD3, XRCC6, NDUFB9, ANAPC5, SLC7A6OS, MAK16, CIAO1, MED26, EBNA1BP2, MRPS23, PFDN6, SF3A3, H3-3B, ATP2A2, NOB1, UBA52, CEP97, YY1, RBM25, TRPS1, HMGCS1, PNKP,
TBP, PAK1IP1, DAD1, PCBP2, EIF2S1, SNUPN, TOP1MT, SOD1, U2AF1, COQ4, RANBP1, POLD3, ATP5MF-PTCD1, RAD21, CHMP6, FDX2, SS18L2, CWC22, TUBB, TUBGCP6, NOP10, NAA25, POP7, ST20-MTHFS, WARS2,
HYOU1, MTG1, EIF1, UTP4, DHPS, NDC80, NPAT, POLR3E, NUCLEOLIN, NAA30, COA7, GPN2, UTP20, VPS4A, MFAP1, MRPL38, SMARCB1, POLR1C, MRPS12, GTF2A2, NAA20, NDUFS2, SNRPG, SNIP1, TRAPPC3,
TRAIP, KDSR, CPSF2, RABGGTB, VARS1, COG4, SUPT6H, MRPL10, RTCB, RPL15, UQCRQ, COPS6, MRPS31, SMC5, MED9, KARS1, GTF2B, SUDS3, METTL1, AASDHPPT, WASF2, NSF, EXOSC8, EEF2, NEDD8,
PTPN23, SLC25A26, REV3L, SRSF11, EXOSC5, ISCA2, RBM42, POLR2K, CHAF1B, GNL3, DDX10, QARS1, RPS27, HSPA5, TSG101, ORC1, HECTD1, GAR1, AHCY, BANF1, WDR77, EIF2B3, DDX24, RPS29, KIF11,
MRPS16, GTF3C3, RTF1, MAT2A, MED31, UBA2, COG3, NUP153, NUDT21, MCM3AP, MIS12, PRMT1, USP7, HYPK, RPAIN, DIMT1, USP5, PSMC3, CSTF1, CDK12, SNRNP35, CABIN1, RPUSD4, WDR75, NDUFS8,
WDR55, ZBTB17, RPS7, THAP11, ENO1, PPIL2, SDAD1, LTV1, MRPS24, GUK1, GINS4, LARS1, UBE2N, COPS4, PRPF38A, ICE1, PFDN5, SPDL1, PDRG1, GRWD1, YPEL5, RRM1, RPL19, YKT6, SRP54,
PTMA, MDM2, SNRPD2, RBM17, PRPF4, MRPL4, EXOSC2, MRPL40, GLE1, VPS72, PISD, MTG2, PUF60, USB1, RPL27, NPLOC4, EXOC7, DHX38, MRPL54, GTF3C4, KANSL3, WDR18, NMD3, GOSR2, ELP6,
ATP1A1, NUP43, MRPS30, NUP155, PEDS1, STRAP, SLC39A10, NOL8, SRSF6, PCF11, NDUFAF7, MEPCE, NARS2, TEN1, SARS2, NDUFB8, COPS3, GRSF1, RPL4, NUF2, SF3A2, RPL29, XRCC5, RPP21, COASY,
WDR24, EXOSC6, RIOK1, RPS12, CEP85, DDX56, CTCF, ATP6V0B, DDX42, TMX2, TOMM20, RPS26, SNW1, YARS2, METTL14, PHB1, H4C15, SNRPB, DNAJA3, ZNF84, KANSL2, TIMM29, PCDHGA4, MCM2, CARS1,
BUB1B, DCTN5, COPE, POTEG, COX5A, URB1, PMPCB, EIF5, PPIH, METTL16, CFAP20, THAP1, RPS21, SNRNP40, CHMP7, SP1, GABPA, CKAP5, ZMAT5, ACTR6, PA2G4, PGD, PPP1R8, ZCCHC9, GTF3C5,
STN1, PCID2, HNRNPC, NCAPH, MRPL47, AIRIM, KAT6A, ESPL1, TUBB4B, SNRNP200, MED20, UTP25, DDB1, TBCC, CENPE, ACTL6A, GET3, TPI1, ELL, NDUFAF5, PSMA3, SEC61B, PRPF6, NAPA, NUP85,
MMS22L, RPAP2, UQCRFS1, TUBE1, CENPN, RFC4, ATP5F1B, EIF4E, CUL1, HMGA1, SLC3A2, DONSON, ZNF665, MED29, RPL7A, EFL1, TIMMDC1, NELFCD, RNF4, MRPL42, TTF1, OGA, SART1, STX18, CDC25B,
POLRMT, NOL12, MRPL44, COX4I1, SMC4, NDUFA6, RTF2, UBE2C, PRPF40A, ELOA3BP, GPS1, DDX59, RPL14, MRPL36, THOC3, HSPA9, HID1, DBF4, CHEK1, SUPT16H, NSUN4, COA5, DAP3, SCO2, NAA15,
INTS6, MSTO1, YBX1, DDX47, SDHC, MRPL33, RBM14-RBM4, PRPF3, SRP72, BSG, CDK9, SSRP1, PWP2, ECT2, TFAP2C, SETD1A, RTEL1, SMC2, TNPO3, WDR73, UTP18, LRR1, SRP19, VARS2, KANSL1,
POLR3B, TEFM, POLD1, SAP130, RNGTT, POLD2, DHX16, KIRREL2, MRPS2, PREB, CPSF4, DHFR, CHMP3, PSMC5, PNO1, METTL17, EIF4A3, NUP62, NOP14, GFM1, MTRNR2L1, RPL35A, MYBBP1A, SEM1, ANAPC11,
TUBG1, ARPC4, SDHD, MRPS18C, ASF1B, CNOT3, CHORDC1, RIF1, FDX1, CENPL, SHQ1, GPATCH4, CSTF3, PELO, RBBP5, DIS3, SMN2, CMTR1, NOC4L, DYNC1H1, PPP1R12A, DCTN3, VPS33A, CDK4, AURKB,
CCND1, AKT1, GARS1, PPAT, BMPR1B, FOXRED1, MRPS18A, CDT1, SACM1L, RABGGTA, RPL35, PDCD11, ATP5F1D, H2AC20, FPGS, LRPPRC, TUBA1B, GTF3A, RPS9, MED15, MRPL19, ACTR3, SREK1, SRRM2, GGPS1,
CTU1, SUMO2, TRIAP1, PYURF, EFTUD2, EMC6, SMARCA5, NDUFV1, ZSWIM8, NUTM2A, RPL28, HSPE1, RPS3, COPB1, PHF12, TEDC1, CDIPT, XRCC2, GTF2H3, ALG11, WDHD1, PIGW, GEMIN4, H2AZ1, XRN1,
INCENP, MRPS6, MDN1, MRPS11, MAX, TAMM41, TANGO6, ABCE1, PGS1, IPO9, DIDO1, NDUFA5, BOP1, HAUS8, TAF12, POLR2B, UROD, ZNF574, SRCAP, VMA12, NDUFA2, EIF5A, MCM3, EWSR1, HNRNPH1,
STIP1, EIF2B1, MED19, ZNF721, MRPL9, MED17, NUDT16L1, NDUFB2, WBP11, RRP1, FOXM1, TRAPPC11, AAMP, ARID5B, MTO1, PPP2R3C, THOC1, H3C14, UBA3, STIL, AARS1, NDC1, RPL23A, ELAVL1, PSMD4,
PPIL4, CSNK1A1, PPWD1, DDX6, ANAPC10, EEF1B2, LCE1A, PPIL1, CHCHD1, SNRNP70, RPF1, ATP5PO, NUP160, RRP7A, MTFMT, SF3B6, MRPL12, LTO1, POP5, TFAM, PAPOLA, POLR2A, NPIPA5, NXF1, KTI12,
UBA5, C19orf53, MED4, ZNF217, DROSHA, RPLP1, MCM4, NUBP1, SIN3A, POLR2H, GLMP, EIF3G, GRAP, CLPP, SMAD4, RPL18A, SOHLH2, RMND1, RPTOR, RNASEK, LAMTOR2, POTEF, UBR4, TARS2, GADD45GIP1,
RPL17, RRP15, RPS15, TAF5, PIK3R2, THOC5, CDIN1, PTCD3, SENP6, TTC27, MRPL41, CIAO3, SF3B3, ETF1, DHX36, MBTD1, ADAMTSL4, FOXD4L4, INTS2, TOMM40, ZNF830, NOL10, CLCNKA, MED10, ZPR1,
RPN2, WEE1, PPRC1, DNAJC17, DHODH, POLR2F, ATG9A, TAF1C, YJU2B, BDP1, MRPL28, RBM18, ELP3, MRPS28, CDC37, LINC03124, ADO, ARGLU1, CFAP298, UPK1A, OR4F4, TIMM13, CDK1, SLC2A1, ACTR2,
KAT7, PAM16, NSMCE2, MRPL3, MTIF2, TTI2, DNLZ, H4C11, CSNK2B, POLR2J, MELTF, ALG14, TMED2, AMD1, TMA7, VHL, H3C13, NDUFB4, RTKN2, RFX5, SAP30BP, MRGBP, H2AC13, MRPL51, EXOSC3,
SF3B2, LIN54, FTSJ3, GGTLC2, CDK11A, DPAGT1, HNRNPM, GIGYF2, FBXO5, TCEA2, OGFR, COG1, RPS14, MZT1, HTRA2, SON, HDAC3, KMT5B, PMF1, TKT, EPX, SNAP23, ARPC3, KIF18A, TRIP13,
PSMD6, MLX, SLC7A1, ARFRP1, TSEN34, HOXC9, POLR3C, OGDH, NFYB, PRELID1, BET1, TWNK, PTPA, MRPS7, NARS1, PMM2, CERS1, PSMC1, HUS1, DENR, COX6C, PSMC6, ELOB, ZNF839, DYNC1I2,
ELP1, BCS1L, YJU2, TIMM10, RAB10, TMCO6, YME1L1, CWC25, SPCS3, DDOST, CCDC12, PITRM1, YEATS4, IMPDH2, RCOR2, CARD14, ATXN7L3, OR4F16, MRPS25, EXOSC7, UQCR10, MAU2, TIMM50, RPL7L1, HMGB1,
PSMD3, RPL10A, PSMA4, EIF3K, EIF4A1, INTS3, DNAJB12, TSR3, WDR25, TAMALIN, FAM124B, CDC123, KMT2D, DNAAF10, VMP1, C6orf136, EIF5B, ACSL3, TSEN2, SCYL1, OR5A1, CS, BANP, NAA38, ATAD3A,
CNPY2, NGDN, SLC39A7, LSM10, EAPP, TEX10, CEP192, MRPS34, EMC1, YRDC, HOXA11, P2RX7, TRIM74, SFSWAP, AFG3L2, CTNNBL1, NDUFAF1, RPS19BP1, NSA2, PRAMEF14, REX1BD, PYROXD1, DCTN6, RPS6, PRPF39,
EXOSC1, WDR83, SPRTN, PHF5A, BCLAF1, FEN1, COX17, PLEKHG2, LGALS9B, GPX4, EXOC8, OIP5, GOLGA2, ANAPC15, CCDC59, MTRNR2L3, TARDBP, WDR26, ACO2, QRSL1, NDUFAB1, HS6ST1, CCNH, MASTL, EEF1G,
GTF2H2C, GSPT1, SLC25A19, ATP6V1G1, LPO, ACTL10, FURIN, COQ5, TEDC2, MRPS10, DET1, LIG4, ELP2, UBE2Q1, SH3BP2, TMEM258, MAP3K11, AKIRIN2, NKTR, CEP152, CHERP, ATP6V1H, ATP13A1, ABCB9, RPS25,
DDX55, METTL2B, TTC9C, C4A, THAP7, GABPB2, PTPN11, MRPL27, PAXIP1, SACK1H, CENPA, FNBP4, MRPL13, STPG3, PNPT1, GGT1, STX5, PSMD2, SOAT2, FDXR, AGO1, RNF144B, H2AC12, ANKRD42, PPM1G,
EIF3L, MRPS18B, NUP133, KRTAP9-2, USP14, COPG1, LAMTOR5, MRPL46, PCSK7, C17orf58, SP2, RXFP4, CLK2, DCTN2, RRS1, TMEM79, ZNF34, CENPH, INTS10, TMIGD2, RFC1, IDH3A, MPV17L2, EPRS1, TOE1,
ACTR10, VRK1, EP400, MRPL22, POLR2J3, FANCL, COX15, XPO5, TFIP11, IPO7, SGO1, NUFIP1, TAF13, ARSA, POLE, CACTIN, NELFA, GFPT1, INTS15, TMEM53, SRRM1, LENG1, CDAN1, PSMG3, TOR2A,
UTP15, MED28, NDUFB6, FOXC1, ELOF1, SUCLG1, SH2B1, PFAS, MTERF4, BRI3, HMGCR, CEP43, COPS8, ENDOG, VPS29, RPUSD3, MDC1, NDUFA3, SRPRA, SDCBP2, HAPSTR1, LRP5, PLA2G1B, CFAP410, KRTAP5-11,
ARCN1, CNIH2, LHFPL5, ERBB3, SNAPC4, DNAJB13, NOL9, ATP1B3, SGF29, METAP1, EIF3F, NUP58, DPP3, PNPO, ZNG1E, EIF3H, SAE1, NUMA1, SMIM5, EHHADH, TRIM6-TRIM34, SMARCD2, CRNKL1, NSMCE4A, RAB43,
MRPL20, PPP2R5B, MYLIP, NPM1, KIN, DNTTIP2, GJB2, LCN12, HECTD3, APRT, TADA3, PFN1, TCOF1, BAP1, CNOT1, MFN2, NDUFS7, TCFL5, ADPRS, SEZ6L, PCDHA1, DMAC1, BRF2, UBE2L3, NEDD1,
KRTAP10-6, PPP1R35, ZNHIT6, CDC5L, PSMA1, VDAC2, FASTKD5, DDX39B, GHSR, TIPE2, LSM3, TMEM242, UBE2L6, LBP, PHPT1, SPG21, PIP4K2C, SEMA6B, NDUFA11, RNF151, GEMIN6, HDAC1, TFRC, COMMD3, THOC7,
UBE2K, ZFR, ZBTB39, EIF4G2, PSTK, PARS2, RSPH6A, PUM1, FTL, RAB1B, MYO1F, DYRK1A, SYS1, DNAJC8, TICAM2, NUP88, DLX3, PIK3R1, NUDT4, SCNM1, SGCA, NDUFA9, ST20, ALG10B, RND1,
SLC25A3, ABCF1, GTF2E2, RBFA, EIF4G1, ITGB7, FICD, EVPL, CENPC, COA3, DSN1, RSBN1L, GET4, CTSK, HNRNPF, EFNA3, SMARCC2, NCAPD3, CDC73, NRDE2, GTPBP8, ZNF628, ANKHD1-EIF4EBP3, ZNHIT2, SP3,
NDUFAF8, ZRANB1, GPR61, SNAPC3, YBEY, HAUS5, NCAPH2, WDR46, ELP5, CHMP1A, CHTF8, ATP5PD, RNF26, ECSIT, TIMM23, ENTR1, HAPLN2, PCBP1, SRM, TMEM151A, FSAF1, TRUB2, ARPC2, PRDM12, ERLIN1,
MARS1, HSPA14, TUFM, VPS51, HMGN2, BCL7B, RNF19A, ZBED6, UBE3D, TLE2, FARS2, ATP5F1E, MATCAP1, PIGS, B3GAT3, PXN, MIS18A, ERGIC3, SIRT4, CHD4, CALM3, NR1H3, ORC5, USP17L5, THAP12,
PRUNE1, TMEM94, MARCHF3, RNF20, SSBP1, SMPD3, EPS8L2, ADSL, PSMA2, OR4S1, ANKRD52, COG2, E2F3, CUL3, WAC, DDX28, ZFAND3, PLEKHJ1, SIN3B, SRL, RHOV, BID, ZNF705G, TEKT2, CREBZF,
INHBE, PRP4K, AMIGO1, EPHX1, FAU, SLC7A6, FUS, DRC5, VSTM2L, EHBP1L1, MRPL49, ESS2, CWF19L2, MYBL2, TELO2, DCPS, PSPC1, REXO1, MRPL50, NPY4R, MIB2, OR8I2, CUL2, DNM1L, PDCD2L,
C1QBP, KHSRP, LCE3D, USE1, CHD8, CCNC, RELA, MRPL52, ERBB4, TTC28, CACFD1, EARS2, MRPS14, DNAJB6, NUDT17, CHMP4B, HAP1, TRAPPC4, FGFR1OP2, CCSER1, DDI2, MRM3, MRPL45, NRBP1, NEU1,
RPL36AL, ANKLE2, TAF5L, GMPS, TAF10, TRNT1, FIP1L1, TRAM2, COX10, IRS1, NDUFS3, TUBA1A, MGAT2, LAMTOR3, DIRAS3, MRPL1, TRPC6, RPL17-C18orf32, SLC7A5, CYFIP1, SLC25A28, CALHM2, METTL3, SMG6, SNF8,
MARCHF9, MLLT11, ZNF407, DARS2, PRPH2, CYBRD1, NUBPL, GTF2H4, GSTP1, KRR1, CYP4X1, WRAP53, PTAR1, MRPL43, RPSA, IL1R2, TLCD3B, PPARA, TAF2, PDCL3, NAF1, CSE1L, ELAC2, TRNAU1AP, LURAP1,
WASHC2C, GLMN, TSTD1, OXCT2, ERCC2, KCNA10, UNC50, THBS3, CYBC1, MYO1E, KDM8, IGSF3, NCAPD2, DOLK, UBB, LYZL6, SRP14, PCDHA8, AK4, SBDS, TMEM179B, COQ6, SRBD1, SPATS1, IFNA13,
METAP2, SIPA1, CINP, RHOA, HEMK1, RUMY1, NOTCH2NLA, DDX52, RFWD3, CHCHD10, RNASEH1, CLDN9, STRIP1, ERAL1, DYNLRB1, NUDCD3, KCNQ2, RNF121, MARCHF6, CLPB, HEATR3, FAM229A, GEMIN2, SNAPIN, C1QTNF4,
SAMM50, SLC5A10, CAPN2, NASP, KLHDC3, TLDC2, ALG1, C11orf58, DDX19B, GINS2, FOXK2, SRFBP1, ARHGAP42, RPN1, C6orf15, GOLGA6L9, TXN, SEC13, SEC61G, KMT2A, DDX18, NAALADL1, VMA22, COPS2, SMARCD1,
CNOT2, CRKL, NRG2, MINDY1, MALSU1, DNASE2, PSMG1, CDKN2AIP, SYNPO2L, PLGLB1, KMT2B, LRRC2, LITAF, STXBP3, SLC2A8, CYCS, CATSPERH, PPIE, CORO1A, PCNX3, GTF3C6, BCAS3, TMEM106A, DESI1, RAD18,
AGPAT2, SYBU, DRAP1, CLUH, HSP90AB1, HIGD1B, ACTRT3, NDE1, H2AC7, AHNAK2, B4GALT2, PIK3C3, PPDPF, TPT1, BNIPL
